Organism: Homo sapiens
Source: Harmonizome dataset Tahoe Therapeutics Tahoe 100M Perturbation Atlas
Set type: drug perturbation
Association: gene-drug perturbation associations by differential expression of gene following drug perturbation
Measurement: gene expression by RNA-seq

Increased expression (100):
COL6A3, HMGA2, MYH9, INHBA, JARID2, PITPNC1, NALF1, ITGA2, SOD2, ARHGAP21, ADAMTS6, MYO10, PRKG1, NAV1, DST, NAV2, FMNL2, FAM13A, GBE1, ABCA1, SGIP1, MMAB, HIPK2, PDE4D, PAPPA,
ITPR1, ZBTB38, MEIS1, SMAD3, ATP13A3, RAI14, SPTBN1, MMP12, KLF7, HDAC9, GREM1, DNER, COL6A2, ETS1, COL6A1, SIPA1L1, FNIP1, APOLD1, OXR1, MAP4K4, TNS1, MACF1, AGAP1, RFX8, ABI3BP,
FRMD6, SEPTIN9, PLOD2, KCNMA1, PALM2AKAP2, RAD51B, AMPD3, GLIS3, ASAP1, APP, MAGI2, COL4A2, LOXL2, PDE3A, NGLY1, ERRFI1, ADAMTS16, MMP1, SEMA5A, WNT5A, TRIO, COL4A1, VEGFA, EGFR, AKAP12,
FLNA, HSPA8, AHNAK, AFF3, DOCK5, BNIP3L, IMMP2L, IGF2R, DIAPH2, MDM2, ADAMTS12, HNRNPA1, CAMTA1, DIP2C, ANKRD36, UACA, HERC4, SMYD3, DSCAM, ITPR2, PRELID2, LAMC1, FRMD4A, PLEC, LHFPL2

Decreased expression (100):
- GAPDH (glyceraldehyde-3-phosphate dehydrogenase)
- TMSB10 (thymosin beta 10)
- FTL (ferritin light chain)
- SPARC (secreted protein acidic and cysteine rich)
- VIM (vimentin)
- B2M (beta-2-microglobulin)
- HLA-B (major histocompatibility complex, class I, B)
- HSP90B1 (heat shock protein 90 beta family member 1)
- MT2A (metallothionein 2A)
- HSPA5 (heat shock protein family A (Hsp70) member 5)
- SERPINE1 (serpin family E member 1)
- P4HB (prolyl 4-hydroxylase subunit beta)
- RPLP1 (ribosomal protein lateral stalk subunit P1)
- RPS6 (ribosomal protein S6)
- POTEF (POTE ankyrin domain family member F)
- COL1A1 (collagen type I alpha 1 chain)
- ACTG1 (actin gamma 1)
- NDRG1 (N-myc downstream regulated 1)
- TIMP1 (TIMP metallopeptidase inhibitor 1)
- TPT1 (tumor protein, translationally-controlled 1)
- COL1A2 (collagen type I alpha 2 chain)
- ADM (adrenomedullin)
- CXCL8 (C-X-C motif chemokine ligand 8)
- PKM (pyruvate kinase M1/2)
- RPL35A (ribosomal protein L35a)
- LDHA (lactate dehydrogenase A)
- ERO1A (endoplasmic reticulum oxidoreductase 1 alpha)
- RPS19 (ribosomal protein S19)
- ENO1 (enolase 1)
- EIF1 (eukaryotic translation initiation factor 1)
- RPS8 (ribosomal protein S8)
- LGALS1 (galectin 1)
- LOC112694756 (uncharaterized LOC112694756)
- HLA-A (major histocompatibility complex, class I, A)
- PABPC1 (poly(A) binding protein cytoplasmic 1)
- PFN1 (profilin 1)
- TIMP2 (TIMP metallopeptidase inhibitor 2)
- PDIA3 (protein disulfide isomerase family A member 3)
- RPL37A (ribosomal protein L37a)
- PTMA (prothymosin alpha)
- IER3 (immediate early response 3)
- RPL28 (ribosomal protein L28)
- HILPDA (hypoxia inducible lipid droplet associated)
- RPL34 (ribosomal protein L34)
- GOLGA4 (golgin A4)
- MAP1B (microtubule associated protein 1B)
- CALU (calumenin)
- MARCKS (myristoylated alanine rich protein kinase C substrate)
- RBPJ (recombination signal binding protein for immunoglobulin kappa J region)
- S100A6 (S100 calcium binding protein A6)
- RPLP2 (ribosomal protein lateral stalk subunit P2)
- RPLP0 (ribosomal protein lateral stalk subunit P0)
- RPL12 (ribosomal protein L12)
- RPL23 (ribosomal protein L23)
- S100A9 (S100 calcium binding protein A9)
- TPM4 (tropomyosin 4)
- REV3L (REV3 like, DNA directed polymerase zeta catalytic subunit)
- HSP90AA1 (heat shock protein 90 alpha family class A member 1)
- POLR2A (RNA polymerase II subunit A)
- RPS13 (ribosomal protein S13)
- VDAC1 (voltage dependent anion channel 1)
- RPL31 (ribosomal protein L31)
- TPI1 (triosephosphate isomerase 1)
- PHLDA1 (pleckstrin homology like domain family A member 1)
- RPS14 (ribosomal protein S14)
- RPS16 (ribosomal protein S16)
- RPS12 (ribosomal protein S12)
- ANXA2 (annexin A2)
- RPL8 (ribosomal protein L8)
- HMGA1 (high mobility group AT-hook 1)
- ZFP36L1 (ZFP36 like 1 zinc finger CCCH-type)
- RPL32 (ribosomal protein L32)
- ENO2 (enolase 2)
- CYB5R3 (cytochrome b5 reductase 3)
- ALCAM (activated leukocyte cell adhesion molecule)
- EGR1 (early growth response 1)
- RPL5 (ribosomal protein L5)
- ITGB1 (integrin subunit beta 1)
- NFKBIA (NFKB inhibitor alpha)
- LMAN1 (lectin, mannose binding 1)
- NUCKS1 (nuclear casein kinase and cyclin dependent kinase substrate 1)
- CD44 (CD44 molecule (IN blood group))
- RACK1 (receptor for activated C kinase 1)
- RPS23 (ribosomal protein S23)
- EPS8 (EGFR pathway substrate 8, signaling adaptor)
- ATP1B3 (ATPase Na+/K+ transporting subunit beta 3)
- S100A10 (S100 calcium binding protein A10)
- RPL30 (ribosomal protein L30)
- SLC2A3 (solute carrier family 2 member 3)
- CALR (calreticulin)
- FTH1 (ferritin heavy chain 1)
- ARIH1 (ariadne RBR E3 ubiquitin protein ligase 1)
- WDR45B (WD repeat domain 45B)
- RPS25 (ribosomal protein S25)
- LMNA (lamin A/C)
- WSB1 (WD repeat and SOCS box containing 1)
- BSG (basigin (Ok blood group))
- TMEM158 (transmembrane protein 158)
- YBX1 (Y-box binding protein 1)
- LOX (lysyl oxidase)

Gene set: Larotrectinib sulfate_hTERT-HPNE
Larotrectinib sulfate perturbation in hTERT-HPNE cell line (Tahoe Therapeutics)
